Organism: Mus musculus
Source: Enrichr library HDSigDB Mouse 2021
Set type: gene signatures collected for Huntington's disease research
Resource: https://www.hdinhd.org/

Genes (289):
Abcb7 Abcc5 Abcd2 Acad11 Actr1b Acyp1 Adam9 Adk Ahcyl1 Aifm1 Aig1 Alad Alas1 Ampd2 Anapc11 Ank3 Anxa6 Arl16 Arl6ip1 Armcx3 Asap1 Asph Atad1 Atf2 Atg5
Atp1a3 Atp2a2 Atp2b2 Atp5pb Atp6v1c1 Bcas2 Bex1 Bex6 Bpnt2 Btf3l4 Btg2 Bzw1 Cab39 Capzb Ccdc106 Ccni Ccser2 Cdc42 Cdh4 Chchd3 Ckb Clybl Cmc2 Cmpk1 Coa7
Cops2 Coro2b Csde1 Ctnna2 Ctsb Ctsz Cyb5r4 Dck Ddx3x Ddx41 Derl1 Dhrs1 Dhrs7 Dlat Dld Dlst Dock9 Drap1 Dynlt3 E4f1 Efr3a Eif4g2 Elavl4 Elovl1 Elovl4
Elp1 Epdr1 Errfi1 Etfdh Etfrf1 Evi5 Fam234b Fam98c Fbxo9 Fkbp2 Fut9 Gabra1 Gabrd Galnt11 Gapdhrt2 Gdi2 Get3 Gfm1 Glrb Gnai2 Golph3 Got1 Gpcpd1 Grsf1 Gsn
Gykl1 Hdac1 Hgsnat Higd1a Hmgcs1 Hnrnpa3 Hs6st1 Hsd17b4 Hspa1a Hspa4l Hspa9 Idh3a Igfbp4 Ik Immt Ina Insig2 Isca1 Ivns1abp Jak1 Kcna1 Kcnab2 Kcnn1 Kif1b Kif5b
Leprotl1 Lias Lonp2 Lrpap1 Lrpprc Lrrc49 Lsm1 Lypla1 Man2c1 Mansc1 Map1b Mapk9 Mapre2 Mapre3 Marcks Marcksl1 Medag Mfsd6 Mia2 Mitf Mpc1 Mrpl12 Mrpl15 Mrpl18 Mrpl24
Mrpl42 Mrpl44 Mrps6 Msrb1 Mtch2 Mtx2 Nap1l3 Ncam1 Ndfip1 Ndfip2 Ndufab1 Ndufaf4 Ndufs1 Nipsnap2 Nkain1 Nkiras1 Nr2f2 Nr4a2 Nudt19 Ogfrl1 Osbpl1a Oxr1 Pank3 Pcmtd1 Pcnx4
Pdcd10 Pdcd6ip Pde4a Pgam1 Pgap4 Phtf1 Phyh Pigq Plvap Pnck Pnkd Pno1 Ppm1m Prelid3b Prkar1a Psmb7 Psme3 Psme4 Pttg1 Pura Purb Qdpr Rab11a Rab3a Rab6a
Rabggtb Rad21 Raf1 Ramp2 Rap1gds1 Rarb Rasal2 Rb1cc1 Retreg1 Rgl2 Rnf115 Rnf128 Rnf13 Rock2 Rtn3 Sacs Sae1 Sbno1 Scn1b Scn3b Scn8a Sdhc Sdhd Sel1l3 Selenof
Sema7a Senp6 Septin4 Septin6 Sfpq Sharpin Slc25a46 Slc38a10 Smpdl3a Smu1 Sostdc1 Sparcl1 Spg7 Spry2 Stau2 Stk39 Strbp Strn3 Stx12 Sulf2 Suz12 Syp Syt11 Tango2 Tcf25
Tdp2 Tecr Tfcp2 Tfrc Tgoln2 Timm17a Tle5 Tmed7 Tmem184c Tmem70 Tnpo3 Tomm20 Tpgs1 Tpm1 Trappc4 Trip11 Ttc39b Ttl Tubb3 Tubgcp5 Uap1 Uba3 Ube2d1 Ube2d3 Ube2m
Ubl3 Ublcp1 Uqcrb Uqcrc2 Uqcrfs1 Usp33 Usp45 Usp8 Vav3 Vdac1 Wdr6 Wee1 Xiap Ywhag

Set: Cingulate (Pvalb+) Interneurons, Cingulate (Layer 5) And Somatosensory (Layer 5) Pyramidal Neuron Gene Module PMID19638972
Study: PMID:19638972
